Organism: Homo sapiens
Source: KEA3, L1000FWD kinase drug targets library
Content: genes that change under drugs that target the kinase (L1000)

Genes (423):
ABHD2, ACD, ACKR3, ACOT9, ACSL5, ACTA2, ACTG2, ADH5, ADORA2B, AEBP1, AGT, AHNAK, AKAP13, AKAP8, AKR1A1, AKR1C1, AKR1C2, AKR1C3, ALOX15B, ANGPT1, ANXA1, ANXA4, AREG, ARMCX1, ARMCX3,
ASNS, ATP2B1, ATP8A1, B2M, BBOX1, BCL2L1, BHLHE41, BPHL, C1QL1, C4BPA, CA12, CA2, CALB1, CALML3, CALML4, CAMK2B, CAPN2, CAV1, CAV2, CCL8, CCN3, CCNB1, CCNE2, CD164, CD2,
CD200, CD24, CD320, CD36, CD3E, CD44, CD59, CD7, CDC123, CDC42EP3, CDC45, CDCA4, CDH1, CDH11, CDKN1B, CDKN3, CERS6, CES1, CHD1L, CHP1, CHRDL1, CILP, CKAP4, CLCA2, CLGN,
CNN3, COL10A1, COL11A1, COL14A1, COL1A1, COL4A6, COL8A2, COMP, CPNE1, CRISP3, CRK, CRYBG1, CRYM, CSNK2A1, CST7, CTH, CTSE, CTSW, CTTN, CXCL10, CXCL11, CXCL8, CXCL9, CYP17A1, CYP1B1,
CYP2C18, CYP4B1, CYP51A1, CYTL1, DAB2, DAPK1, DCK, DCN, DDIT3, DDX10, DDX42, DHCR7, DIP2C, DNAJB6, DNAJC12, DND1, DNMBP, DPYSL3, DRAM1, DRC9, DSP, DTX4, EFHD1, EGFR, EIF2AK3,
EIF2S3, ELL2, ELOB, ENC1, ENPP1, ENPP2, EPCAM, EPS8, ERBB3, ERGIC3, ESRP1, FASTKD5, FEZ1, FGB, FGFR2, FHL1, FLRT3, FMO5, FN1, FNBP1L, FNDC3B, FSCN1, FSTL1, FXYD5, FYB1,
GATA6, GBP1, GCA, GCH1, GCNT3, GDPD5, GLS, GLUD2, GLUL, GNLY, GOLM1, GPI, GPNMB, GRSF1, GSN, GULP1, GZMB, H2AZ1, H2BC12L, H2BC8, HACD1, HAUS3, HBB, HCAR3, HERC5,
HIRA, HLA-B, HLA-C, HLA-E, HLA-G, HMGB2, HNF1B, HNRNPH1, HOMER1, HOOK2, HOPX, HPGD, HTATIP2, HYOU1, ID1, ID3, IDH2, IDO1, IFIT1, IFITM1, IFITM2, IFITM3, IGFBP4, IGFBP5, IGFBP7,
IGL, IGSF3, IL2RG, IMPA2, INHBA, IPO7, ITGA3, ITGA6, ITGA8, ITGB6, ITGBL1, JPT1, JUND, KDM3A, KHNYN, KIF1A, KIZ, KLF6, KRT1, KRT15, KRT2, KRT23, LAP3, LAPTM5, LBP,
LCK, LDAF1, LDHB, LHFPL6, LMO3, LPP, LRRC15, LRRN3, LSM12, LSM5, LSP1, LUM, LYZ, MAB21L2, MACF1, MALL, MAOB, MAPKAPK3, MARS1, MGLL, MMP12, MMP3, MMP7, MPP1, MSLN,
MSMB, MTSS1, MXRA8, MYH11, MYOF, NACC2, NAMPT, NCK1, NDNF, NHERF1, NNMT, NQO1, NRGN, NRIP1, NRN1, NSDHL, NT5E, NUPR1, OSBPL8, OSMR, P2RY14, PAN2, PAQR3, PAX2, PBK,
PCP4, PDE1A, PDGFC, PDLIM2, PDZK1, PEG10, PEG3, PFDN2, PIR, PITPNC1, PLAC8, PLEKHA1, PLEKHO1, PLOD2, PLPPR1, PLXNA1, PPFIA1, PPIB, PPIF, PPP1CB, PPP1R3C, PRAME, PRDX4, PRF1, PRKAR2B,
PRKCA, PRKCB, PRKCH, PSD3, PSMB8, PSPH, PTGS1, PTP4A1, QPCT, RAB11FIP1, RAB6A, RAD17, RALGDS, RASSF2, RBPMS, REEP5, REG1A, RHOBTB3, RNF144A, ROBO1, RPL23AP7, RRAD, RSAD2, S100A7, S100B,
SCARB2, SEL1L3, SELE, SEMA4C, SEPHS1, SERPINA6, SERPINB3, SERPINB9, SFRP4, SFTPC, SFTPD, SH3BGR, SH3BGRL, SHB, SHOX2, SHTN1, SLC16A6, SLC1A1, SLC24A3, SLC25A13, SLC30A5, SLC75A1, SLIRP, SLPI, SMYD3,
SNAP23, SOWAHC, SOX11, SOX9, SPINK1, SPINK5, SPON1, SPRR3, SPTBN1, SRC, SSR1, SST, ST6GAL1, STK24, STK38L, SULF1, SYNM, TACSTD2, TAF9, TBC1D8, TBX3, TCAF1, TCF7L2, TFF1, TGM2,
THBS4, TIMM22, TIMP3, TKTL1, TLCD3A, TM4SF4, TMBIM6, TMEM176A, TMEM176B, TMEM45A, TMPO, TMSB15A, TP53I3, TPCN1, TPPP3, TRBC1, TREM1, TRIM36, TRIP6, TSPAN13, TSPAN3, TUBB2B, TWIST1, UBE2L6, UBXN7,
UCHL1, UFC1, USP18, VEGFA, VNN1, VPS28, VPS72, VWA5A, WARS1, WEE1, WIPF2, WNT5A, WNT5B, WSB1, WWC1, YWHAB, YWHAE, ZBTB35, ZEB1, ZEB2, ZFP36L1, ZFP36L2, ZNF124

Set: IKBKB.PRKAA1.PRKAA2.RPS6KA3 CPC020 HT29 6H:BRD-K11433652-001-08-9:10
